liothyronine-4947
Homo sapiens, Harmonizome dataset CMAP Signatures of Differentially Expressed Genes for Small Molecules

Set type: small molecule perturbation
Association: gene-small molecule associations by differential expression of gene following small molecule perturbation
Measurement: gene expression by microarray

Increased expression (100):
- TTLL5 (tubulin tyrosine ligase like 5)
- APOLD1 (apolipoprotein L domain containing 1)
- NR4A1 (nuclear receptor subfamily 4 group A member 1)
- SLC24A3 (solute carrier family 24 member 3)
- MINK1 (misshapen like kinase 1)
- MAPK7 (mitogen-activated protein kinase 7)
- HFE (homeostatic iron regulator)
- TASL (TLR adaptor interacting with endolysosomal SLC15A4)
- TSPAN2 (tetraspanin 2)
- SEMA3F (semaphorin 3F)
- PIK3IP1 (phosphoinositide-3-kinase interacting protein 1)
- GSPT1 (G1 to S phase transition 1)
- BMP2K (BMP2 inducible kinase)
- PURA (purine rich element binding protein A)
- CRMP1 (collapsin response mediator protein 1)
- S100A7 (S100 calcium binding protein A7)
- COL1A1 (collagen type I alpha 1 chain)
- IDS (iduronate 2-sulfatase)
- CBFA2T2 (CBFA2/RUNX1 partner transcriptional co-repressor 2)
- CLCN7 (Cl-/H+ antiporter 7)
- NF2 (NF2, moesin-ezrin-radixin like (MERLIN) tumor suppressor)
- BAIAP3 (BAI1 associated protein 3)
- PLK3 (polo like kinase 3)
- GLP1R (glucagon like peptide 1 receptor)
- HGD (homogentisate 1,2-dioxygenase)
- FCN2 (ficolin 2)
- FYB1 (FYN binding protein 1)
- DNAJA4 (DnaJ heat shock protein family (Hsp40) member A4)
- ST8SIA3 (ST8 alpha-N-acetyl-neuraminide alpha-2,8-sialyltransferase 3)
- PARVA (parvin alpha)
- TCP11L1 (t-complex 11 like 1)
- RBM48 (RNA binding motif protein 48)
- OSBPL10 (oxysterol binding protein like 10)
- GALR3 (galanin receptor 3)
- AHI1 (Abelson helper integration site 1)
- RAB2A (RAB2A, member RAS oncogene family)
- SUGP1 (SURP and G-patch domain containing 1)
- LUC7L3 (LUC7 like 3 pre-mRNA splicing factor)
- FAABTP (fatty acid amide binding transmembrane protein)
- IL1RAPL2 (interleukin 1 receptor accessory protein like 2)
- LMF2 (lipase maturation factor 2)
- CACNA1I (calcium voltage-gated channel subunit alpha1 I)
- ZNF783 (zinc finger protein 783)
- TRD (T cell receptor delta locus)
- ALDH7A1 (aldehyde dehydrogenase 7 family member A1)
- MAP1S (microtubule associated protein 1S)
- ZNF345 (zinc finger protein 345)
- CXCR4 (C-X-C motif chemokine receptor 4)
- PRF1 (perforin 1)
- MTRF1L (mitochondrial translation release factor 1 like)
- SLC7A1 (solute carrier family 7 member 1)
- KCNH2 (potassium voltage-gated channel subfamily H member 2)
- CCL18 (C-C motif chemokine ligand 18)
- HTR3A (5-hydroxytryptamine receptor 3A)
- WHRN (whirlin)
- CAMKV (CaM kinase like vesicle associated)
- PLEKHS1 (pleckstrin homology domain containing S1)
- BMP8B (bone morphogenetic protein 8b)
- CCR7 (C-C motif chemokine receptor 7)
- CFHR4 (complement factor H related 4)
- HOXC8 (homeobox C8)
- PIP5K1A (phosphatidylinositol-4-phosphate 5-kinase type 1 alpha)
- MYB (MYB proto-oncogene, transcription factor)
- NRXN2 (neurexin 2)
- TAPBP (TAP binding protein)
- CST1 (cystatin SN)
- SYNE3 (spectrin repeat containing nuclear envelope family member 3)
- IFIT1 (interferon induced protein with tetratricopeptide repeats 1)
- ZNF423 (zinc finger protein 423)
- FGF6 (fibroblast growth factor 6)
- LIMCH1 (LIM and calponin homology domains 1)
- TENT5C (terminal nucleotidyltransferase 5C)
- UPF3A (UPF3A regulator of nonsense mediated mRNA decay)
- ITGA8 (integrin subunit alpha 8)
- TRIO (trio Rho guanine nucleotide exchange factor)
- VAMP5 (vesicle associated membrane protein 5)
- RIMS3 (regulating synaptic membrane exocytosis 3)
- ICAM1 (intercellular adhesion molecule 1)
- A4GALT (alpha 1,4-galactosyltransferase (P1PK blood group))
- MAST3 (microtubule associated serine/threonine kinase 3)
- TTC9 (tetratricopeptide repeat domain 9)
- PGR (progesterone receptor)
- MCOLN1 (mucolipin TRP cation channel 1)
- MRPL41 (mitochondrial ribosomal protein L41)
- KRT19P2 (keratin 19 pseudogene 2)
- GOLGA2 (golgin A2)
- POPDC3 (popeye domain cAMP effector 3)
- IFT54 (intraflagellar transport 54)
- ZBTB17 (zinc finger and BTB domain containing 17)
- VAMP1 (vesicle associated membrane protein 1)
- RGS12 (regulator of G protein signaling 12)
- RPLP2 (ribosomal protein lateral stalk subunit P2)
- PLCB1 (phospholipase C beta 1)
- TRIM36 (tripartite motif containing 36)
- CLCN4 (Cl-/H+ antiporter 4)
- TP53I11 (tumor protein p53 inducible protein 11)
- SSTR5 (somatostatin receptor 5)
- ISG20L2 (interferon stimulated exonuclease gene 20 like 2)
- MED31 (mediator complex subunit 31)
- ARAP1 (ArfGAP with RhoGAP domain, ankyrin repeat and PH domain 1)

Decreased expression (96):
- KRT8P12 (keratin 8 pseudogene 12)
- MACF1 (microtubule actin crosslinking factor 1)
- TARP (TCR gamma alternate reading frame protein)
- UPK3B (uroplakin 3B)
- NPIPB15 (nuclear pore complex interacting protein family member B15)
- IFI6 (interferon alpha inducible protein 6)
- HYI (hydroxypyruvate isomerase (putative))
- LIN7B (lin-7 cell polarity scaffold B)
- GALNT12 (polypeptide N-acetylgalactosaminyltransferase 12)
- AMT (aminomethyltransferase)
- ISG15 (ISG15 ubiquitin like modifier)
- ALG12 (ALG12 alpha-1,6-mannosyltransferase)
- NRGN (neurogranin)
- TAF15 (TATA-box binding protein associated factor 15)
- IFT81 (intraflagellar transport 81)
- B4GALT2 (beta-1,4-galactosyltransferase 2)
- PLCD1 (phospholipase C delta 1)
- CYP26A1 (cytochrome P450 family 26 subfamily A member 1)
- CBL (Cbl proto-oncogene)
- ZNF767P (zinc finger family member 767, pseudogene)
- NBEAL2 (neurobeachin like 2)
- TRAPPC6A (trafficking protein particle complex subunit 6A)
- TOM1 (target of myb1 membrane trafficking protein)
- HOXC10 (homeobox C10)
- GNL3LP1 (G protein nucleolar 3 like pseudogene 1)
- CISH (cytokine inducible SH2 containing protein)
- DSCAM (DS cell adhesion molecule)
- SLC26A6 (solute carrier family 26 member 6)
- XRCC3 (X-ray repair cross complementing 3)
- CST6 (cystatin E/M)
- THBS3 (thrombospondin 3)
- MVP (major vault protein)
- ANKZF1 (ankyrin repeat and zinc finger peptidyl tRNA hydrolase 1)
- BAHCC1 (BAH domain and coiled-coil containing 1)
- PACSIN3 (protein kinase C and casein kinase substrate in neurons 3)
- SLC35C1 (solute carrier family 35 member C1)
- CRYBB2P1 (crystallin beta B2 pseudogene 1)
- DAPP1 (dual adaptor of phosphotyrosine and 3-phosphoinositides 1)
- TNRC6B (trinucleotide repeat containing adaptor 6B)
- LRP5L (LDL receptor related protein 5 like (pseudogene))
- CHRM3 (cholinergic receptor muscarinic 3)
- PLA2G15 (phospholipase A2 group XV)
- H2AC16 (H2A clustered histone 16)
- HTR1E (5-hydroxytryptamine receptor 1E)
- MFAP2 (microfibril associated protein 2)
- NPM3 (nucleophosmin/nucleoplasmin 3)
- CHPF (chondroitin polymerizing factor)
- FOXRED2 (FAD dependent oxidoreductase domain containing 2)
- IFI27 (interferon alpha inducible protein 27)
- XPNPEP3 (X-prolyl aminopeptidase 3)
- CBX8 (chromobox 8)
- FAM184A (family with sequence similarity 184 member A)
- GFOD1 (Gfo/Idh/MocA-like oxidoreductase domain containing 1)
- SLC25A23 (solute carrier family 25 member 23)
- CHMP6 (charged multivesicular body protein 6)
- VPS33A (VPS33A core subunit of CORVET and HOPS complexes)
- WFDC2 (WAP four-disulfide core domain 2)
- GPRC5C (G protein-coupled receptor class C group 5 member C)
- STBD1 (starch binding domain 1)
- SMPDL3B (sphingomyelin phosphodiesterase acid like 3B)
- ZBTB48 (zinc finger and BTB domain containing 48)
- VAV1 (vav guanine nucleotide exchange factor 1)
- LSM14B (LSM family member 14B)
- RNF19B (ring finger protein 19B)
- PHEX (phosphate regulating endopeptidase X-linked)
- OSMR (oncostatin M receptor)
- LRRC61 (leucine rich repeat containing 61)
- LRRC8E (leucine rich repeat containing 8 VRAC subunit E)
- INPP5K (inositol polyphosphate-5-phosphatase K)
- FAAH (fatty acid amide hydrolase)
- ZC3H3 (zinc finger CCCH-type containing 3)
- SMPD2 (sphingomyelin phosphodiesterase 2)
- CTDSP1 (CTD small phosphatase 1)
- PGPEP1 (pyroglutamyl-peptidase I)
- JMJD4 (jumonji domain containing 4)
- QTRT1 (queuine tRNA-ribosyltransferase catalytic subunit 1)
- INO80B (INO80 complex subunit B)
- TMEM115 (transmembrane protein 115)
- RPGRIP1L (RPGRIP1 like)
- SLC8B1 (solute carrier family 8 member B1)
- COMMD9 (COMM domain containing 9)
- RPL23AP32 (ribosomal protein L23a pseudogene 32)
- LYPD1 (LY6/PLAUR domain containing 1)
- ACAD10 (acyl-CoA dehydrogenase family member 10)
- PHC1 (polyhomeotic homolog 1)
- TSPAN14 (tetraspanin 14)
- CCP110 (centriolar coiled-coil protein 110)
- HERC6 (HECT and RLD domain containing E3 ubiquitin protein ligase family member 6)
- PRICKLE3 (prickle planar cell polarity protein 3)
- TRABD (TraB domain containing)
- METTL25B (methyltransferase like 25B)
- LZTR1 (leucine zipper like post translational regulator 1)
- ZNF747 (zinc finger protein 747)
- ZNF276 (zinc finger protein 276)
- GCNT1 (glucosaminyl (N-acetyl) transferase 1)
- TCTA (T cell leukemia translocation altered)
